# PF-477736

Organism: Homo sapiens
Source: Enrichr library LINCS L1000 Chem Pert Consensus Sigs
Set type: genes differentially expressed after treatment with a drug or compound
Resource: https://maayanlab.cloud/sigcom-lincs/#/Download

Up-regulated or higher (232):
CXCL8, PDE4D, PLK1, TIMP1, NRIP3, TPBG, PMAIP1, FKBP11, IMPDH2, BTG3, PEG3, KRT17, GGH, UBE2S, NPY1R, ISG15, NDUFB1, AURKA, ALOX15B, IL32, BTG2, PHLDA2, LTB, VCPKMT, TBX3,
CCN1, AVPI1, RABGGTB, NPM3, KIF20A, AQP3, PTTG1, BCL3, TNFAIP6, POLD4, YKT6, CD52, ZNF593, LMO3, SIK1, DDB2, SGK1, BRD8, CCNB2, GADD45A, KRT10, NR4A3, HMMR, RPS27L, CTH,
TNFRSF12A, SLC7A5, CEMIP, BCHE, TESC, MT1G, MKNK2, PCSK1, EIF5, CEBPB, TP53I3, NOP16, CDC20, MRPS16, TSPYL2, SESN1, DNAJC12, CBX4, TNFAIP3, SLC35G2, SERPINB8, RGS2, CHI3L1, ADGRG2, SLC7A11,
PAN2, CXCL3, SLC3A2, KRT23, NPTX2, CEACAM6, TSPAN8, MRPL40, AREG, CENPE, PPP1R16B, GOT1, TIPARP, TIMM9, ABAT, G0S2, EGR3, CYTL1, ASS1, ABCC3, UPP1, SMOX, TIGAR, IFI44, TENT5A,
PCK2, BIRC3, MAP1LC3B, CKM, IER2, DUSP4, HBEGF, EGR2, NFIL3, TNFRSF10B, TOB1, MSLN, INHBE, DYRK3, TFPI2, ANXA3, SLC1A5, EIF2S2, INPP1, PDE4B, MYBPC1, LIF, SLC6A14, CCL20, TRIAP1,
FOS, PLAUR, ZC3H12A, EGR1, IER3, SEMA3B, DDIT3, WT1, AKIRIN1, CPE, SHMT2, ARG2, MTHFD2, IFRD1, TREM1, CSRP1, DLK1, TCIM, NEFH, HSPA9, EPHA2, AGA, SNAPC1, PSAT1, JUNB,
PHLDA1, OAS1, EMC7, CHMP4A, NFKBIA, UBE2C, BCL2A1, ALOX5, SEC62, TST, CD55, ISG20, NTS, NINJ1, RELB, CREM, ID3, PELI1, RXYLT1, AZGP1, ATF3, HPGD, ASNS, FASTKD5, MAGED2,
MCL1, STC2, NR4A2, CKS2, BAMBI, IP6K2, MRPS12, SCAND1, XBP1, HAL, S100P, SLC38A2, GDF15, PCDH9, ETS2, NUP58, HES1, IER5, RGCC, HERPUD1, CHAC1, DDIT4, ID1, NEU1, BTG1,
CLDN1, NME1, NFKB1, VEGFA, MOAP1, CDKN1A, PHGDH, RBKS, GOLT1B, PTGS2, ETF1, TSC22D3, CLEC11A, TRIB3, NANS, ODC1, IGFBP4, KLF5, ATF4, DDT, PTP4A1, GLRX, CDKN1B, CEBPG, BASP1,
FOSB, TFF1, SLC38A1, TFB2M, NR4A1, FDXR, ROBO1

Down-regulated or lower (248):
ABCC5, ACKR3, ADCY7, ADCY9, ADH1B, ADM, AEBP1, AHNAK, AK4, AKR1B10, AKR1C1, AKR1C2, AKR1C3, AKR7A2, ALDH1A1, ALDH1A3, ANO10, ANXA4, APLP2, AQP1, ARHGEF12, ARL6IP5, ASAP2, ATP2B4, ATP2C1,
ATP6V0E2, ATP9A, AUTS2, B4GALT5, CADM1, CALD1, CAV2, CBR3, CCNE2, CD200, CD36, CD44, CD93, CDK19, CDK2AP1, CEP68, CHCHD3, CHEK2, CILP, CLU, COG5, COL15A1, COL18A1, COLEC12, CPQ,
CRIM1, CRYAB, CTSK, DAG1, DAPK1, DEPP1, DICER1, DIP2C, DIXDC1, DKK3, DLG1, DPYSL2, DPYSL3, DSP, DST, EFEMP1, EFHD1, EIF1AY, ELK3, ENAH, ENO2, EPCAM, EPHX1, ERMP1, ESRP1,
F2R, FABP4, FAM3C, FAR2, FGF9, FGFR3, FHL1, FMO2, FOXN3, G6PD, GALNT12, GCLC, GCLM, GLUL, GNAL, GNAQ, GNPTAB, GPNMB, HACD3, HDAC9, HEBP2, HILPDA, HIP1, HK1, HMGA2,
HMGCS1, HMOX1, HS3ST1, HSPA1A, HSPB1, IGF2BP3, IGSF3, IMPA2, ITGA6, ITGA8, ITGBL1, JADE2, KANK1, KANK2, KCNJ2, KCTD12, KDM5D, KIF1B, KRT19, LAMA4, LAPTM4B, LIMA1, LOX, LPIN1, LRP1,
LRRC32, LTBP2, LYST, MAN1C1, MAOA, MAP7, MBP, MCM6, MDFIC, MELK, MFAP2, MFAP5, MGP, MGST3, MSH2, MSH6, MTCL1, MXRA5, MYH10, MYO10, NCKAP1, NHERF1, NOTCH2, NOTCH3, NRCAM,
NT5DC2, NUAK1, NUCB1, NUP205, NXN, OAT, P2RY14, P4HA2, PAFAH1B3, PAK6, PAX6, PCSK5, PCYOX1, PDGFRA, PDLIM2, PDP1, PERP, PHACTR2, PHYH, PIK3CB, PIP4K2A, PLAAT3, PLAAT4, PLBD1, PLCB3,
PLOD2, PLTP, PLXNC1, PMP22, PODXL, PPL, PRKAR2B, PRMT2, PTGIS, PUS7, RAB25, RCAN2, REEP1, RETREG1, RGS5, RPS4Y1, RTL8C, RTN1, RUBCN, RUSC1, RXRA, S100A10, S100A7, SEMA3C, SERPING1,
SETBP1, SFTPC, SH3BP4, SHOX2, SKP2, SLC12A8, SLC29A1, SLC2A4RG, SLC3A1, SLC46A3, SLC6A8, SLIT2, SNX10, SOX17, SPARC, SPP1, SRPX, STK3, STX3, STX6, SYNE2, TCAF1, TCF4, TIMP3, TKT,
TLE1, TLR4, TMCC1, TMEM109, TMEM255A, TMEM97, TNFSF10, TPD52, TRAM2, TRIB2, TULP4, UBL4A, UCP2, UNG, VAV3, VPS13C, VWF, YWHAE, ZEB2, ZMIZ1, ZNF264, ZNF318, ZSCAN18
